todralazine
Homo sapiens, DSigDB

Evidence: expression signature from Connectivity Map microarrays

Down in HL60 cells (1):
- MOGS (mannosyl-oligosaccharide glucosidase)

Up in HL60 cells (23):
PCDHGA1, PCDHGA10, PCDHGA11, PCDHGA12, PCDHGA2, PCDHGA3, PCDHGA4, PCDHGA5, PCDHGA6, PCDHGA7, PCDHGA8, PCDHGA9, PCDHGB1, PCDHGB2, PCDHGB3, PCDHGB4, PCDHGB5, PCDHGB6, PCDHGB7, PCDHGC3, PCDHGC4, PCDHGC5, PLAC4

Up in MCF7 cells (1):
- FAM30A (family with sequence similarity 30 member A)

Up in PC3 cells (1):
- APP (amyloid beta precursor protein)
